Organism: Homo sapiens
Source: Enrichr library LINCS L1000 Chem Pert Consensus Sigs
Set type: genes differentially expressed after treatment with a drug or compound
Resource: https://maayanlab.cloud/sigcom-lincs/#/Download

Up-regulated or higher (250):
A2M, ABCA8, ABL1, ACKR3, AKAP12, ALG5, ANGPTL4, APOD, AQP3, AREG, ASCL1, ATP1B1, ATP1B3, AURKA, AUTS2, AVPI1, BAG1, BASP1, BAZ1A, BAZ2B, BBX, BCL3, BMP2, BSG, C1GALT1C1,
C1R, C1S, CALML3, CALR, CBLB, CCL2, CCL20, CCL5, CCNA2, CCNH, CD55, CD8A, CEBPD, CGA, CHD1, CHSY1, CPE, CPS1, CREM, CSGALNACT1, CST7, CTSC, CTSG, CTSH, CXCL1,
CXCL13, CXCL14, CXCL6, CXCL8, CYCS, DCXR, DDX10, DDX21, DNAJC12, DPH2, DUSP4, EFNA1, ELOVL5, EMC7, ENPP2, ETF1, FABP5, FASN, FDX1, FERMT2, FKBP11, FNDC3B, FOSL2, FOXO4, FYN,
GABARAPL1, GAL, GAS1, GCH1, GEM, GGH, GJA1, GLA, GLUL, GNL3, GNLY, GOLT1B, GPC4, GPR183, GPX3, GSTA1, GSTM3, GTPBP4, GZMB, HMGB3, HSD11B1, HSPB8, ID2, ID3, IFITM1,
IFITM2, IGF1R, IGFBP4, IL11, IL1R1, IL4R, IL6, IMPA2, IRS2, ITGAV, IVNS1ABP, JMJD6, KCNJ15, KDELR1, KIF5B, KLF9, KPNA2, KRT10, KRT17, KRT23, KRT5, LDHB, LPAR6, LRP2, LTF,
LXN, MAGEA12, MAGEA3, MAGEA6, MAP3K8, MAP7, MAPKAPK2, MLLT11, MME, MMP12, MMP9, MYDGF, NAMPT, NEDD9, NEFH, NFIL3, NFKBIA, NKG7, NNMT, NOLC1, NR4A1, NR4A2, NR4A3, NTS, NUP58,
OLFM1, PCK1, PCSK1, PDE4B, PDE4D, PDZK1, PDZK1IP1, PER1, PITPNC1, PLAUR, PNO1, POLR1D, PON2, POU2AF1, PPP2R1B, PRDX2, PRPF4, PSMD12, PTGES, PTGS2, PTP4A1, PTPRD, PTS, RAB20, RAI14,
RARRES1, RARRES2, RDX, REXO2, RGCC, RHOBTB3, S100A8, S100A9, S100P, SACS, SCGB2A2, SCNN1A, SDC2, SEC24A, SELENOP, SEMA3B, SEMA6A, SERPINA3, SERPING1, SFRP1, SGK1, SH3BP5, SIK1, SIK3, SINHCAF,
SLC12A2, SLC19A2, SLC1A1, SLC25A32, SLC26A2, SLC27A2, SLC39A14, SLC39A6, SLC39A8, SLC6A14, SOCS2, SORBS2, SOX4, SPON1, SPTSSA, SRGN, SRPRA, SSR4, STC1, STK26, TACSTD2, TARP, TBC1D4, TBX3, TCIM,
TENT5A, TESC, TFF1, TFPI2, TGFB3, TGFBR3, TGIF1, TIPARP, TMEM243, TMEM45A, TMX2, TNFAIP6, TNFSF10, TOP2A, TRIM29, TSKU, TSPAN13, TXNDC15, UBE2S, UGCG, VCAM1, VGLL4, XCL1, ZBTB16, ZNF331

Down-regulated or lower (243):
ABCG2, ACTC1, ACTR10, ACVR1, ADGRE1, ADORA2B, AGR2, AHNAK, AHNAK2, AKR1B1, ALDH1A3, ALDH3A1, ALDH5A1, AMIGO2, ANXA11, ANXA4, AP1S2, APLP2, APOBEC3B, ARHGAP1, ARHGAP22, ARHGAP29, ARHGEF2, ARL4A, ASAP2,
ASNS, AXL, BHLHE41, BIK, BLVRB, CACNA1A, CAMK2N1, CAPN2, CARD10, CAV1, CAVIN3, CBR3, CBS, CCDC92, CCND1, CCNG2, CD52, CD69, CD9, CDC42EP3, CDH13, CDK4, CEBPG, CHAC1, CHMP3,
CLCN4, CLGN, COL1A2, CSTB, CTSK, CX3CR1, DDB2, DDIT3, DDIT4, DHRS2, DKK1, DNAJB1, DOK5, DUSP3, DUSP6, EHBP1L1, ELK3, EMP1, EPHA2, EREG, ESYT1, ETHE1, EXOC1, F2R, FAM117A,
FHL1, FOSL1, FOXD1, FRY, FXYD5, G6PD, GADD45A, GADD45B, GALNT12, GNAQ, GNPDA1, HAPLN1, HDAC9, HEBP1, HERPUD1, HIP1, HK1, HMGA1, HMGA2, HMGCR, HMGCS1, HMOX1, HOMER3, HOXB2, HOXB6,
HPCAL1, HPGD, HPGDS, HPSE, HSPA1A, HSPA6, HSPA8, IER2, IER5, IFFO1, IFNGR2, IGFBP1, INHBE, ITGA3, ITGA4, ITGBL1, JUN, KLF10, KLF2, KRCC1, KRT19, LASP1, LMO4, LPIN1, LSS,
LTBP2, LY96, MALL, MAP4K4, MAT2A, MEAK7, MET, MGAT4B, MGLL, MICAL2, MLXIP, MS4A6A, MSMO1, MTHFD2, MYL6B, NAGK, NBPF10, NCKAP1, NDFIP1, NEDD4, NET1, NMU, NOTCH2, NQO1, NR2F6,
NRGN, NRP1, NT5E, NUPR1, OLFML2A, OSBPL3, P2RX4, PCGF2, PCK2, PDGFC, PDLIM2, PEA15, PER3, PHACTR1, PHLDA2, PLA2G15, PLAU, PLCB3, PLEKHF2, PLK2, PLXNA1, PMAIP1, PNMA1, POPDC3, PPP1R15A,
PPP1R3C, PRKACB, PRKCA, PRKCD, PRNP, PSAT1, PSG5, PSPH, PTK6, PXN, RAP2B, RASA1, REC8, RGS10, RGS20, RGS4, RIN3, RRAGC, RTN3, RTN4, SCD, SCG5, SEL1L3, SHMT2, SLC20A1,
SLC2A6, SLC38A1, SLC38A6, SLC3A1, SLC7A11, SLCO1B3, SLF2, SMAD3, SMAGP, SPAG16, SPINK2, SPINT2, SQLE, SQSTM1, SRD5A1, SRPX, STEAP3, STN1, STX1A, STX6, SUN1, TAOK3, TGFA, TKT, TM6SF1,
TNNT1, TNS3, TP53I3, TRIB2, TRIB3, TRIOBP, TSC22D3, TXNIP, UPP1, VCL, WASHC3, WNT5B, XPOT, ZFP36L1, ZFPM2, ZMIZ1, ZNF302, ZSCAN18

Gene list: Dinoprostone
